Organism: Homo sapiens
Source: Enrichr library LINCS L1000 Chem Pert
Set type: genes differentially expressed after treatment with a drug or compound
Resource: https://clue.io/

Up-regulated or higher (73):
- ADRB2 (adrenoceptor beta 2)
- AK2 (adenylate kinase 2)
- AP2S1 (adaptor related protein complex 2 subunit sigma 1)
- ATRAID (all-trans retinoic acid induced differentiation factor)
- AURKA (aurora kinase A)
- BAHCC1 (BAH domain and coiled-coil containing 1)
- BATF (basic leucine zipper ATF-like transcription factor)
- C1QA (complement C1q A chain)
- C1QB (complement C1q B chain)
- CACNA1D (calcium voltage-gated channel subunit alpha1 D)
- CCL25 (C-C motif chemokine ligand 25)
- CCND2 (cyclin D2)
- CD44 (CD44 molecule (IN blood group))
- CDC40 (cell division cycle 40)
- CEP104 (centrosomal protein 104)
- CIZ1 (CDKN1A interacting zinc finger protein 1)
- CNTN1 (contactin 1)
- COPZ2 (coat protein complex I subunit zeta 2)
- CRIM1 (cysteine rich transmembrane BMP regulator 1)
- DICER1 (dicer 1, ribonuclease III)
- DLGAP4 (DLG associated protein 4)
- DPF2 (double PHD fingers 2)
- DPH5 (diphthamide biosynthesis 5)
- DUSP5 (dual specificity phosphatase 5)
- DVL1 (dishevelled segment polarity protein 1)
- DYSF (dysferlin)
- EPS8L1 (EPS8 signaling adaptor L1)
- FAM149B1 (family with sequence similarity 149 member B1)
- FUS (FUS DNA/RNA binding protein)
- HINT1 (histidine triad nucleotide binding protein 1)
- HNF4G (hepatocyte nuclear factor 4 gamma)
- HOMER2 (homer scaffold protein 2)
- HSP90B1 (heat shock protein 90 beta family member 1)
- HSPH1 (heat shock protein family H (Hsp110) member 1)
- ICAM2 (intercellular adhesion molecule 2)
- IER3IP1 (immediate early response 3 interacting protein 1)
- IGFALS (insulin like growth factor binding protein acid labile subunit)
- IGHM (immunoglobulin heavy constant mu)
- IL22RA1 (interleukin 22 receptor subunit alpha 1)
- IPPK (inositol-pentakisphosphate 2-kinase)
- ITGB5 (integrin subunit beta 5)
- KCNF1 (potassium voltage-gated channel modifier subfamily F member 1)
- LEPR (leptin receptor)
- MELK (maternal embryonic leucine zipper kinase)
- NFIB (nuclear factor I B)
- NRG1 (neuregulin 1)
- NSUN6 (NOP2/Sun RNA methyltransferase 6)
- NUDT21 (nudix hydrolase 21)
- PATJ (PATJ crumbs cell polarity complex component)
- PAX4 (paired box 4)
- PHGDH (phosphoglycerate dehydrogenase)
- POLG2 (DNA polymerase gamma 2, accessory subunit)
- POLR1HASP (POLR1H antisense, pseudogene)
- POU3F2 (POU class 3 homeobox 2)
- PPCDC (phosphopantothenoylcysteine decarboxylase)
- RAD50 (RAD50 double strand break repair protein)
- STUM (stum, mechanosensory transduction mediator homolog)
- TAF1A (TATA-box binding protein associated factor, RNA polymerase I subunit A)
- TARBP1 (tRNA guanosine 2 -O-methyltransferase TARBP1)
- TOX (thymocyte selection associated high mobility group box)
- ZNF586 (zinc finger protein 586)
- ZNF839 (zinc finger protein 839)
- ZNF84 (zinc finger protein 84)
- ZNF93 (zinc finger protein 93)
- ZNHIT1 (zinc finger HIT-type containing 1)
- ZNRF4 (zinc and ring finger 4)
- ZP2 (zona pellucida glycoprotein 2)
- ZRSR2 (zinc finger CCCH-type, RNA binding motif and serine/arginine rich 2)
- ZSCAN12 (zinc finger and SCAN domain containing 12)
- ZSCAN16 (zinc finger and SCAN domain containing 16)
- ZYX (zyxin)
- ZZEF1 (zinc finger ZZ-type and EF-hand domain containing 1)
- ZZZ3 (zinc finger ZZ-type containing 3)

Down-regulated or lower (71):
ADAM22, ADCK2, ADGRE5, ADSS2, ALOX5AP, AOAH, AP3S2, APOBEC3G, ARHGAP25, ARID3B, ARID5B, ARL4D, ASAP3, ATP6V1D, ATP9B, ATXN1, ATXN7L1, AUP1, BMP1, BNIP3L, BTG3, CCDC81, CCN2, CHD7, CLN3,
CNOT6, COG2, COG7, CREBBP, CRIPT, CTTN, DAB1, DCPS, DDX39A, DLGAP1, DLK2, DNAH9, DUSP1, EAF2, EGFR, EPB41L1, ERLIN1, EVL, FAM13A, FOXG1, FZD9, G3BP1, GDPD5, GP2, HDGFL3,
HES1, HGD, HHLA1, HNRNPH2, HOXB8, HTR3A, ICAM1, IGFBP1, LPGAT1, LST1, LYRM9, MAP4K5, MAPK13, MST1R, OR10J1, PNOC, PPARG, SLC52A1, TBC1D9, TCF12, TP53BP1

Gene list: CPC006 NCIH1694 6H-cay10618-10.0
